CRCGN010_HEPG2_24H:G05
Homo sapiens, Harmonizome dataset Carcinogenome Chemical Perturbation Carcinogenicity Signatures

4,4'-ddt 2.51 um perturbation at 24 h in HEPG2 (Carcinogenome)

Set type: small molecule perturbation
Association: gene-small molecule perturbation associations by differential expression of gene following small molecule perturbation
Measurement: gene expression by L1000 assay

Increased expression (27):
- CYCS (cytochrome c, somatic)
- PPP1R13B (protein phosphatase 1 regulatory subunit 13B)
- PPARG (peroxisome proliferator activated receptor gamma)
- NR1H2 (nuclear receptor subfamily 1 group H member 2)
- RPP38 (ribonuclease P/MRP subunit p38)
- MAP7 (microtubule associated protein 7)
- ZFP36 (ZFP36 zinc finger CCCH-type)
- CCNA1 (cyclin A1)
- NMU (neuromedin U)
- P4HTM (prolyl 4-hydroxylase, transmembrane)
- HERC6 (HECT and RLD domain containing E3 ubiquitin protein ligase family member 6)
- CTSL (cathepsin L)
- INPP4B (inositol polyphosphate-4-phosphatase type II B)
- AMDHD2 (amidohydrolase domain containing 2)
- BUB1B (BUB1 mitotic checkpoint serine/threonine kinase B)
- CIAO3 (cytosolic iron-sulfur assembly component 3)
- ABHD6 (abhydrolase domain containing 6, acylglycerol lipase)
- HLA-DRA (major histocompatibility complex, class II, DR alpha)
- MYLK (myosin light chain kinase)
- TGFBR2 (transforming growth factor beta receptor 2)
- JADE2 (jade family PHD finger 2)
- CCDC51 (coiled-coil domain containing 51)
- ADGRE5 (adhesion G protein-coupled receptor E5)
- MTPAP (mitochondrial poly(A) polymerase)
- METTL18 (methyltransferase 18, RPL3 N3(tau)-histidine)
- MLLT11 (MLLT11 transcription factor 7 cofactor)
- TIMM22 (translocase of inner mitochondrial membrane 22)

Decreased expression (18):
- MAPK13 (mitogen-activated protein kinase 13)
- GNAS (GNAS complex locus)
- PCNA (proliferating cell nuclear antigen)
- CCNB2 (cyclin B2)
- RFC2 (replication factor C subunit 2)
- WASHC4 (WASH complex subunit 4)
- OXA1L (OXA1L mitochondrial inner membrane insertase)
- NCK1 (NCK adaptor protein 1)
- GLOD4 (glyoxalase domain containing 4)
- EIF5 (eukaryotic translation initiation factor 5)
- BCORL1 (BCL6 corepressor like 1)
- MOXD1 (monooxygenase DBH like 1)
- VAT1 (vesicle amine transport 1)
- TBX2 (T-box transcription factor 2)
- PDZD2 (PDZ domain containing 2)
- LMTK1 (lemur tail kinase 1)
- RBM15B (RNA binding motif protein 15B)
- CDK2AP1 (cyclin dependent kinase 2 associated protein 1)
